Organism: Homo sapiens
Source: Enrichr library LINCS L1000 Chem Pert
Set type: genes differentially expressed after treatment with a drug or compound
Resource: https://clue.io/

Up-regulated or higher (118):
- CCDC59 (coiled-coil domain containing 59)
- ANP32A (acidic nuclear phosphoprotein 32 family member A)
- AQP1 (aquaporin 1 (Colton blood group))
- BCL2 (BCL2 apoptosis regulator)
- DSG2 (desmoglein 2)
- LARP1 (La ribonucleoprotein 1, translational regulator)
- ATP2B3 (ATPase plasma membrane Ca2+ transporting 3)
- HNRNPF (heterogeneous nuclear ribonucleoprotein F)
- MNAT1 (MNAT1 component of CDK activating kinase)
- PPIL2 (peptidylprolyl isomerase like 2)
- RAB5A (RAB5A, member RAS oncogene family)
- MAP7D1 (MAP7 domain containing 1)
- BCLAF1 (BCL2 associated transcription factor 1)
- CEP72 (centrosomal protein 72)
- EIF1AX (eukaryotic translation initiation factor 1A X-linked)
- HOMER2 (homer scaffold protein 2)
- ATP2B1 (ATPase plasma membrane Ca2+ transporting 1)
- SPACA9 (sperm acrosome associated 9)
- PMVK (phosphomevalonate kinase)
- GPR22 (G protein-coupled receptor 22)
- CDC40 (cell division cycle 40)
- NPAS1 (neuronal PAS domain protein 1)
- ALMS1 (ALMS1 centrosome and basal body associated protein)
- GGA2 (golgi associated, gamma adaptin ear containing, ARF binding protein 2)
- FKBP1A (FKBP prolyl isomerase 1A)
- CCL25 (C-C motif chemokine ligand 25)
- NXT1 (nuclear transport factor 2 like export factor 1)
- ALOX5AP (arachidonate 5-lipoxygenase activating protein)
- CALM1 (calmodulin 1)
- ALX3 (ALX homeobox 3)
- HTR5A (5-hydroxytryptamine receptor 5A)
- CLDN7 (claudin 7)
- GABRB3 (gamma-aminobutyric acid type A receptor subunit beta3)
- CAV2 (caveolin 2)
- PCLAF (PCNA clamp associated factor)
- CCR9 (C-C motif chemokine receptor 9)
- AMDHD2 (amidohydrolase domain containing 2)
- P2RY13 (purinergic receptor P2Y13)
- GPR107 (G protein-coupled receptor 107)
- ATXN10 (ataxin 10)
- CD4 (CD4 molecule)
- BATF (basic leucine zipper ATF-like transcription factor)
- SOX11 (SRY-box transcription factor 11)
- EMC7 (ER membrane protein complex subunit 7)
- PKP3 (plakophilin 3)
- HDAC6 (histone deacetylase 6)
- GOLGA2 (golgin A2)
- CDC14B (cell division cycle 14B)
- CBLL1 (Cbl proto-oncogene like 1)
- PHKB (phosphorylase kinase regulatory subunit beta)
- ADAMTS7 (ADAM metallopeptidase with thrombospondin type 1 motif 7)
- PLEKHH3 (pleckstrin homology, MyTH4 and FERM domain containing H3)
- ATP2C1 (ATPase secretory pathway Ca2+ transporting 1)
- SLC5A6 (solute carrier family 5 member 6)
- ATP1A1 (ATPase Na+/K+ transporting subunit alpha 1)
- NAXD (NAD(P)HX dehydratase)
- NOS3 (nitric oxide synthase 3)
- JPT2 (Jupiter microtubule associated homolog 2)
- LINC00115 (long independently transcribed non-coding RNA 115)
- CA4 (carbonic anhydrase 4)
- RAP2A (RAP2A, member of RAS oncogene family)
- G6PC2 (glucose-6-phosphatase catalytic subunit 2)
- AKR1B1 (aldo-keto reductase family 1 member B)
- FZD3 (frizzled class receptor 3)
- MYBL2 (MYB proto-oncogene like 2)
- HNRNPAB (heterogeneous nuclear ribonucleoprotein A/B)
- PRCP (prolylcarboxypeptidase)
- AURKA (aurora kinase A)
- CHD8 (chromodomain helicase DNA binding protein 8)
- UTP14A (UTP14A small subunit processome component)
- CFH (complement factor H)
- HNF4A (hepatocyte nuclear factor 4 alpha)
- HNF4G (hepatocyte nuclear factor 4 gamma)
- ARHGAP33 (Rho GTPase activating protein 33)
- CHCHD7 (coiled-coil-helix-coiled-coil-helix domain containing 7)
- SMNDC1 (survival motor neuron domain containing 1)
- MPC2 (mitochondrial pyruvate carrier 2)
- BCL2L10 (BCL2 like 10)
- ZNF148 (zinc finger protein 148)
- ABCA5 (ATP binding cassette subfamily A member 5)
- NPC1 (NPC intracellular cholesterol transporter 1)
- ASIC2 (acid sensing ion channel subunit 2)
- EN1 (engrailed homeobox 1)
- APEH (acylaminoacyl-peptide hydrolase)
- NUDT7 (nudix hydrolase 7)
- SYK (spleen associated tyrosine kinase)
- ARHGAP35 (Rho GTPase activating protein 35)
- ATP11A (ATPase phospholipid transporting 11A)
- C5 (complement C5)
- CD44 (CD44 molecule (IN blood group))
- CALU (calumenin)
- ATN1 (atrophin 1)
- CARMIL1 (capping protein regulator and myosin 1 linker 1)
- ATP6V0E1 (ATPase H+ transporting V0 subunit e1)
- UBQLN2 (ubiquilin 2)
- HADH (hydroxyacyl-CoA dehydrogenase)
- ADH5 (alcohol dehydrogenase 5 (class III), chi polypeptide)
- FAIM (Fas apoptotic inhibitory molecule)
- PTK2B (protein tyrosine kinase 2 beta)
- TRIM13 (tripartite motif containing 13)
- TJP1 (tight junction protein 1)
- IGHM (immunoglobulin heavy constant mu)
- ARID5B (AT-rich interaction domain 5B)
- HEMK1 (HemK methyltransferase 1, mitochondrial release factors N(5)-glutamine)
- LAP3 (leucine aminopeptidase 3)
- CACNG4 (calcium voltage-gated channel auxiliary subunit gamma 4)
- C11orf71 (chromosome 11 open reading frame 71)
- ABCA6 (ATP binding cassette subfamily A member 6)
- SH3BP5 (SH3 domain binding protein 5)
- CA14 (carbonic anhydrase 14)
- GLP2R (glucagon like peptide 2 receptor)
- COPZ2 (coat protein complex I subunit zeta 2)
- NOTCH1 (notch receptor 1)
- FBXL12 (F-box and leucine rich repeat protein 12)
- NABP1 (nucleic acid binding protein 1)
- CASP6 (caspase 6)
- CD84 (CD84 molecule)
- PMP22 (peripheral myelin protein 22)

Down-regulated or lower (33):
- ABCF3 (ATP binding cassette subfamily F member 3)
- ACSL5 (acyl-CoA synthetase long chain family member 5)
- ACTL7A (actin like 7A)
- ADAM18 (ADAM metallopeptidase domain 18)
- ADCK2 (aarF domain containing kinase 2)
- AHCYL2 (adenosylhomocysteinase like 2)
- AHNAK (AHNAK nucleoprotein)
- ALDH6A1 (aldehyde dehydrogenase 6 family member A1)
- APRT (adenine phosphoribosyltransferase)
- ASS1 (argininosuccinate synthase 1)
- CDT1 (chromatin licensing and DNA replication factor 1)
- COL4A3 (collagen type IV alpha 3 chain)
- CTDP1 (CTD phosphatase 1)
- CTDSP1 (CTD small phosphatase 1)
- DAXX (death domain associated protein)
- DHRS2 (dehydrogenase/reductase 2)
- ERBIN (erbb2 interacting protein)
- GAR1 (GAR1 ribonucleoprotein)
- GTF2IRD1 (GTF2I repeat domain containing 1)
- IDH3G (isocitrate dehydrogenase (NAD(+)) 3 non-catalytic subunit gamma)
- NR4A3 (nuclear receptor subfamily 4 group A member 3)
- PHC1 (polyhomeotic homolog 1)
- PRR16 (proline rich 16)
- RAI14 (retinoic acid induced 14)
- SGF29 (SAGA complex associated factor 29)
- SINHCAF (SIN3-HDAC complex associated factor)
- TAPT1 (transmembrane anterior posterior transformation 1)
- TCP11L1 (t-complex 11 like 1)
- ZNF821 (zinc finger protein 821)
- ZNF83 (zinc finger protein 83)
- ZSCAN18 (zinc finger and SCAN domain containing 18)
- ZSCAN2 (zinc finger and SCAN domain containing 2)
- ZSWIM1 (zinc finger SWIM-type containing 1)

Gene list: CPC014 A549 6H-c3930-10.0
